Gene list: Geraniol-1500 mg/kg in CMC-Rat-Liver-1d
Species: Rattus norvegicus
Database: Enrichr library DrugMatrix
Set type: genes differentially expressed in rat or human cells and tissues after a compound
Resource: https://ntp.niehs.nih.gov/drugmatrix/

Up-regulated or higher (287):
Crot, Smpdl3a, Fetub, Sult2a1, Acox1, Gclm, Chpt1, Cpt1a, Ybx1, Stradb, Emc2, Btf3, Fads2, Acsl4, Hpn, Tmem205, Sod1, Ehhadh, Erlin1, Hmgcr, Rps8, Gadd45a, Rps6, Tsku, Trap1,
Atp5f1d, Cept1, Apoa2, Fth1, Lactb2, Mrto4, Cr1l, Pole4, Nudt4, Decr1, Rps19, Mrfap1, Eif3g, Icam1, Cul3, LOC120102456, Rps3a, Selenop, Yars1, Eci3, Psat1, Stmn1, Asns, Hspa8, Cycs,
Eef1b2, Rpl32, Eif4ebp1, Msmo1, RGD1561181, Hmgn1, Atp5pb, Clta, Gc, Bcap31, Sypl1, Psme2, Ugp2, Acaa2, Klkb1, Bckdhb, Sqor, Eif3h, Esd, Mrps33, Phb2, Aadat, Ppcs, Rab6a, Adtrp,
Kmt2b, Nipsnap3a, Rpl39, Mrps35, Nudt7, Spp2, Emc3, Tubb4b, Gars1, Akr7a3, Psme1, Snrnp200, Acox2, Acsl1, Tfrc, Pdcd2, Pgrmc2, Spc24, Ndfip1, Gsr, Gstm1, Gsta3, Rps10, Ugt2b15, Crat, Cavin3,
Fabp2, Aig1, Cops9, Cth, Samm50, Fads1, Sorbs1, Osgin1, Adi1, Hypk, Dctpp1, Rpl35a, Nit1, Pxmp4, Herpud1, Adh1c, Mrps12, Slc27a2, Acadvl, Nme2, Cpn1, Eef1g, Depp1, Fabp7, Pck1,
Orm1, Prps1, Ugdh, Aasdhppt, Rheb, Rps5, Rack1, Hectd1, Ttn, Rps20, Dynll2, Psmc1, S100g, Rpl21, Naxd, Acat1, Adh4, Pgrmc1, Rbm8a, Rpl29, Sephs1, Cyp3a23-3a1, Lrpprc, Xylb, Akr1a1,
Hmgb1, Cars1, Ndufs2, RGD1564906, Pacc1, Retsat, Vdac3, Sft2d2, Rps11, Alb, Mif, Akr1c14, Diaph1, Fh, Apoe, Psme4, Pcbp1, Cisd1, Acadm, Rpsa, Zfp598, Fbp1, Acsm2, Enpp2, Cyp51,
Slc22a18, Sephs2, Cpt2, Rnls, Ppfibp1, Ifrd1, Cyp8b1, Chchd3, Psmb7, Slc3a2, Ndufb7, Eif2s2, Stard10, Cyp2e1, Bag1, Adss2, Cyp2c6, Aldh6a1, Rnf128, Rnf130, Gstt3, Zc3h15-ps3, Npm1, Ndufb5, Ldha,
Acy1, Mtarc2, Tm4sf4, Vmp1, Mal2, Hnrnpk, Ndufs6, Fam162a, Creg1, Fabp1, Pnpla2, Acaa1b, Tars1, Mdh2, Rpl12, Rpl23, Vnn1, C1qbp, Tmem14c, Akr1d1, Lgals8, Sccpdh, Ces1c, Ldhal1, Rpl10a,
Atp5mc1, Acadl, Slc25a20, Cltc, Stbd1, Immt, Ephx2, Gclc, Paics, Ilk, Prdx1, Nupr1, Wbp1l, Psmb3, Gsta2, Rps17, Hsd17b2, Rab5if, Txn1, LOC685548, Slc38a2, Pgcka1, RGD1565157, Cdk1, Tmem183a,
Pitrm1, Slc22a1, Ei24, Cdv3l1, Nqo1, Hikeshi, Ran, Hspe1, Eef2, Dnajc9, Zfp354a, Ptgr1, As3mt, Wdr18, Atp5f1c, Nomo1, Slc2a9, Plpp2, Fam120a, Atp5f1a, Reep6, Uqcrh, Afg3l2, Etfb, Cmbl,
Alas1, Mrps30, Rpl10, Mgmt, Rbbp7, Enc1, Hibadh, Ephx1, Psmb4, Hadh, Hadhb

Down-regulated or lower (313):
Abca8a, Abcb11, Abcc6, Acad8, Acly, Acp2, Acsl3, Adora3, Ahcy, Aif1, Aifm1, Alcam, Aldh3a2, Amacr, Ang, Apcs, Apoa1, Apoa5, Apoc1, Arf5, Arhgef19, Arl6ip5, Asgr1, Atp5mc3, Atp5po,
Avpr1a, Azgp1, Baat, Babam2, Banf1, Bkgd, Bsg, C18h18orf32, C1qa, C1qb, C1qc, C1s, C2, C4bpa, C4bpb, C5l1, C9, Ca3, Capn15, Carhsp1, Ccdc126, Ccl6, Cd14, Cd302, Cd63,
Cd74, Cdc42, Cdc50a, Cdh1, Cdo1, Cela1, CES5, Cfi, Chmp5, Chst10, Cideb, Clec4f, Clk4, Clp1, Clu, Cnot8, Comt, Copb2, Cope, Copz1, Cox5a, Cox7b, Cp, Cpb2, Cpq,
Crem, Csrp1, Cstb, Ctsc, Ctsf, Ctsh, Ctss, Cxcl1, Cxcl12, Cxcl9, Cyb5a, Cyp1a2, Cyp2a2, Cyp2c11, Cyp2c22, Cyp2f4, Cyp3a18, Cyp4f6, Dapk1, Dcxr, Ddc, Dgat2, Dhrs1, Dio1, Dmgdh,
Dnajb9, Dnajc15, Dnase1l3, Dstn, Dus1l, Dync1li2, Echs1, Egfr, Eif5, Ethe1, F10, Faap24, Fasn, Fcna, Fgb, Fgfr2, Fkbp11, Fmc1, Fmo1, Ftcd, Furin, G0s2, G6pc1, Gabarap, Gamt,
Gbe1, Gckr, Gda, Gdi2, Ghdc, Gk, Glod5, Gls2, Glul, Gne, Gnmt, Gnpnat1, Gusb, H1f0, Haao, Hao2, Helz2, Hmga2, Hp, Hrg, Hsd17b6, HSD3B, Hsd3b7, Hspa5, Htra1,
Ibsp, Id3, Inhbe, Inmt, Insig2, Ip6k1, Irf7, Isca2, Itih3, Itih4, Itm2c, Ivd, Kcna2, Khk, Pnp, Kmo, Kynu, Lage3, Lamp1, Lcat, Lgals3bp, Lman1, LOC100910973, LOC120101643, LOC679725,
LOC690768, Lrp1, Lrpap1, Lsr, Manf, Map2k5, Masp2, Mcee, Mgat3, Mgat4b, Mgst1, Mogs, Mpc1, Mpst, Mrpl41, Mrps24, Mtch2, Myo1b, Nap1l4, Ndufb11, Nedd8, Nit2, Nlgn2, Nptxr, Nr1h3,
Nrep, Nsmce2, Nt5e, Oaf, Oas1k, Os9, Pah, Pcca, Pccb, Pcmtd2, Pdia3, Pdia4, Pecr, Pemt, Pfdn1, Pfkfb1, Pgam1, Pgap6, Phpt1, Pklr, Plac8, Plg, Pmvk, Pon1, Popdc2,
Prdx4, Proc, Prodh1, Prph, Psmb9, Puf60, Pxmp2, Rab29, Rab38, Rarres2, Rbis, Rbp1, Rdh11, Rmnd5a, Rnase4, Rnaset2, Rnf19a, Rpl6, RT1-Da, RT1-DMb, Sar1b, Sdf2l1, Sdhb, Sec11a, Sec22b,
Selenof, Septin4, Serp1, Serpina3c, Serpina3m, Serpina3n, Serpind1, Serping1, Sert1, Slc10a1, Slc19a2, Slc25a25, Slc37a4, Slc38a3, Slco1a1, Slco2b1, Smad5, Smim14, Snw1, Sparc, Spcs3, Srd5a1, St3gal6, Stac3, Stat2,
Stat3, Sult1a1, Sult1e1, Sumo3, Swi5, Tacr1, Tcp1, Tgoln2, Tm9sf2, Tmbim6, Tmed10, Tmed7, Tmed9, Tmem176a, Tmem256, Tmem50a, Tmem53, Tnfrsf9, Tsc22d1, Tspan12, Tst, Ttc13, Txnip, Tyrobp, Ube2b,
Ube2l6, Ubqln1, Uqcc2, Urod, Uso1, Usp18, Vegfa, Vkorc1, Vps51, Vtn, Yipf1, Zfand6, Zfp36l1
